# LJP008 MCF7 24H-entinostat-0.37

Organism: Homo sapiens
Source: Enrichr library LINCS L1000 Chem Pert
Set type: genes differentially expressed after treatment with a drug or compound
Resource: https://clue.io/

Up-regulated or higher (28):
- ADAM10 (ADAM metallopeptidase domain 10)
- ADD3 (adducin 3)
- ADIPOQ (adiponectin, C1Q and collagen domain containing)
- ANK2 (ankyrin 2)
- APPBP2 (amyloid beta precursor protein binding protein 2)
- CEMIP (cell migration inducing hyaluronidase 1)
- DNAJC12 (DnaJ heat shock protein family (Hsp40) member C12)
- GLRX (glutaredoxin)
- HSPA12A (heat shock protein family A (Hsp70) member 12A)
- IER3 (immediate early response 3)
- MMP9 (matrix metallopeptidase 9)
- NRN1 (neuritin 1)
- PDZD2 (PDZ domain containing 2)
- PLIN2 (perilipin 2)
- PODXL (podocalyxin like)
- POLG2 (DNA polymerase gamma 2, accessory subunit)
- RHOB (ras homolog family member B)
- RPS6KA1 (ribosomal protein S6 kinase A1)
- S100A6 (S100 calcium binding protein A6)
- S100P (S100 calcium binding protein P)
- SCD (stearoyl-CoA desaturase)
- SORBS1 (sorbin and SH3 domain containing 1)
- SQSTM1 (sequestosome 1)
- TAC1 (tachykinin precursor 1)
- TNFAIP2 (TNF alpha induced protein 2)
- USP11 (ubiquitin specific peptidase 11)
- ZFP36L1 (ZFP36 like 1 zinc finger CCCH-type)
- ZIC1 (Zic family zinc finger 1)

Down-regulated or lower (31):
SPINK2 NEBL PXMP2 ASPN YME1L1 GAS6 PIP5K1B PPL SYNJ2 PSD3 CLU COL4A5 DEPTOR COL3A1 PTDSS1 SLIT2 KCNJ2 CD38 RGS5 CDC20 IGFBP2 MGP PDGFA C7 DDX3Y
MTERF3 RAD23B EFEMP1 GATA6 PRPF4 GRB14
